Gene set: Heterogeneity Lymphoid Compartments Clp GSE92464 1
Species: Mus musculus
Database: Enrichr library RNAseq Automatic GEO Signatures Mouse
Study: GSE92464
Set type: genes differentially expressed between conditions of a GEO RNA-seq study

Up-regulated or higher (250):
mt-Co3 Gbp10 Selplg Ide Gm6563 5031439G07Rik Gm7694 Fads1 Bpnt2 Nucks1 Syncrip Xpo4 Msh6 Smc1a Pnkd Dhx9 Cfap97 Sub1 Rps6 Sfpq Irf8 Slc35d3 Ik Stom Ddx3x
Ppp1r35 Gapdh Eif3a Vcp Mrfap1 Anp32b Carm1 Wasf2 Fyb2 Gbp8 Aire Ikzf1 Prrc2a Mrc2 Egln1 Lrrc66 Calm2 Phf2 Eif3f Lrrc8b Hspa4 Zmiz1 Atp5f1a Vps26a Mcm6
Hmgn3 Mpeg1 Rbbp8 Rpl23 Abhd17b Hars1 Pgr Ppp2r5b AW549877 Ern1 Clcn5 Fam107b Hmga1 Zbtb35 Atf5 Zfp516 Ak2 Xkrx Acly Rnpepl1 Rtn3 Lpar1 Gm10053 Gm10108 Rars1
Fcer1g Fuca2 Ctr9 Rpl26 Hnrnpf Gbp6 Mnt Cnbd2 Taf4 Dap Smc3 Smc2 H2bc9 Mef2c Pdk3 Gm6710 Me3 Crkl Itga1 Lonp1 E2f8 Psmd2 Actg1 Cgnl1 Miga1
Gatd3a Csf1r GM43738 Tbc1d22a Api5 Lin7c Tax1bp1 Rreb1 Ncoa4 Fam89a Smim13 Dhcr24 Fth1 Gbp11 Gfi1b Hnrnpu Anp32a Srsf4 Slc38a1 Rsl24d1 Naa50 Macroh2a1 Prkcz2 Tmem184b Tmem119
Serbp1 Pdia3 Ctdsp1 Ubiad1 Usf3 Psmb8 Dut Gm12918 Chst12 Bcl2 Rhog Chd9 Mrtfb Hnrnpm Rac2 Trpc6 Rbbp7 Gm26587 Ift74 Spcs3 Actr2 Wdr7 Rpa1 Gm20604 Bcor
Hnrnpd Hnrnpa0 Cxcr5 Sema4a Mcm7 Gbp9 Mtrnr2l7 Dcaf7 Rpsa Actb Atp5pb Gbp4 Dtnbp1 Bhlhb9 Nol4l Apeh Sfxn1 Bpifc Nolc1 Etfa Lrpap1 Rnf6 Acsf2 Rcc2 Slc35b2
Mcm3 Asrgl1 Tcf3 Arid1a Arsb Rock1 Rbpj Ddx23 Rps20 Hnrnpa2b1 Gm26992 Snx18 Srsf1 Ubtf Calhm2 Cd28 Abcb7 Adgre5 Cercam Aldh2 Manf Rubcn Ogdh Cstf2t Chmp4b
I830077J02Rik Mbnl1 Eif5b Xbp1 Eif4g1 Calcoco1 Cnih1 Ccm2l Tuba1b Btf3l4 Lars2 Fasn Ddx6 Scd2 Ddx17 Dnmt1 Tmem229b Tfg Ormdl1 Klhl30 Laptm5 Il6st Cdc27 Pes1 Sh3bgrl
Eef1akmt1 Rsrp1 Ssr3 Supt16 Hnrnpa3 Tcof1 Ints1 Gm8399 Pnn Erdr1x Smarca5 Sf3b2 Psmc4 Pgam5 Rasal1 Lamp1 Eif3e Sirpa Ep400 Kdm5c Gm28438 Set Hhex Gapt Polr2a

Down-regulated or lower (250):
1700109H08Rik, 1700128F08Rik, 9930111J21Rik2, A830018L16Rik, Acad9, Acvr2a, Adgrv1, Adra2b, Aftph, Agmo, Aldh1l2, Ankub1, Apex2, Aqp11, Arhgap31, Arl5c, Arnt, Atp5f1b, Atxn1, Banp, BC028528, Bicd1, Bltp1, Bmal2, Brsk1,
Btg1, Ca5b, Cacna1e, Caps2, Ccl3, Cd9, Cdk14, Ceacam20, Cemip, Ces2b, Cfap61, Chek2, Chka, Cldn15, Cnga3, Cnppd1, Commd7, Cpa6, Csdc2, Ctla4, Cyp19a1, Cyp2j6, Cyp2j9, Cyp2u1, Ddit4,
Ddit4l, Ddx3y, Dffb, Dhtkd1, Dlx6, Dnaja1, Dnajb1, Dnajb13, Dnajb14, Dst, Dusp1, Dusp2, Dzank1, E030030I06Rik, Edil3, Egr1, Eif2s3y, Eif5, Epas1, Fam177a, Fam229b, Fgd4, Fgf9, Fos, Fosb,
Frrs1l, Gal3st3, Gdf11, GM10025, Gm10134, GM10571, Gm11483, Gm14849, Gm16223, Gm16487, Gm17131, Gm18294, Gm20449, Gm20589, Gm20696, Gm2316, Gm28802, Gm29072, Gm37515, Gm37601, Gm38356, Gm42785, Gm42857, Gm42927, Gm44521,
Gm44715, Gm44984, Gm45038, Gm8132, Gria2, Grik3, Grk1, Gsg1, H2-K1, H2-Q10, H2-Q7, Hacl1, Hmgb1-ps5, Hsd11b1, Hspa8, Hsph1, Hykk, Id2, Ier5, Ifi203, Ifi208, Ift80, Igf2, Il2ra, Itfg2,
Itpkc, Jun, Junb, Kcnq2, Kdm5d, Klf2, Klf6, Kmt2a, Lrmda, Lsamp, Maf, Map3k12, Marchf3, Mdga2, Mdm4, Mmp12, mt-Nd3, Mthfd2l, Naa16, Nabp1, Nars2, Neurl3, Nfat5, Nrf1, Nfkbiz,
Nopchap1, Nrip3, Ntrk3, Papss2, Paqr3, Parp6, Pate9, Pde1a, Pde6h, Per1, Pex11g, Phxr4, Pi15, Pign, Pik3ip1, Pld2, Ppp2r3a, Ppp2r5a, Pram1, Prl8a1, Prss55, Psg25, Rab2a, Rab34, Rab9b,
Rasd1, Rasgrp2, Rbm4, Rbm4b, Rcsd1, Relb, Rgs1, Rgs2, Rgs8, Rhoh, Rhox4g, Rilpl2, Rimbp2, Rnasel, Zfp36, Sag, Saxo5, Sema3d, Sla, Sgsm1, Sh3bgrl2, Sh3gl2, Skint8, Slc7a11, Slc9b2,
Slfn8, Smad7, Snx10, Socs3, Spaca7b, Spc24, Sptbn2, Srsf7, Ssh2, Stac3, Stxbp4, Stxbp6, Sult2a8, Tc2n, Tecpr1, Tgtp2, Tmcc1, Tmem151b, Tmem178b, Tmem245, Tmem72, Tmod2, Tmprss11d, Tnfaip8, Tnfrsf11a,
Trib1, Trim26, Tsc22d3, Tshb, Ube2s, Unc5c, Upb1, Usp17la, Usp53, Uty, Vmn1r61, Vps39, Vwf, Washc4, Wnt4, Xrcc4, Yap1, Zc3h12d, Zfp229, Zfp37, Zfp488, Zfp532, Zfp582, Zfp92, Zfp975
